Organism: Mus musculus
Source: Enrichr library RNAseq Automatic GEO Signatures Mouse
Set type: genes differentially expressed between conditions of a GEO RNA-seq study

Up-regulated or higher (250):
Hbegf, Nfkbid, Heatr9, Cxcl10, Cdh2, Ccl2, Ptgs2, Socs3, Rcan1, Ifi202b, Casp4, Ifnb1, Nr4a1, Acod1, Ier2, Cxcl2, Cd14, Prnp, Junb, Dusp1, Klf2, Il17ra, Rapgef2, Niban1, Fos,
Zc3h12a, Tead1, Ccl9, Ext1, Slc39a2, Tnc, Cmpk2, Irgm1, Isg15, Rabgef1, Zfp36, Ddah1, Mmp12, Cav1, Gm13889, Csf1, Mid1, Slc16a10, Slc25a25, Tubb2a, Pim1, Bcl2a1a, Anxa1, Htr2a, Kctd12,
Sp110, Kcnj2, Gadd45b, Slfn2, Icam1, Il12b, Olr1, Mmp13, Traf1, Gm15280, Ifit2, Ccl3, Gbp3, Akna, Ifit1bl2, Hivep1, Clic4, Nlrp3, Samd9l, Ptx3, Stx11, AW011738, Ifi211, Psd, Trib1,
Cd83, Trex1, Amotl2, Tnf, Ch25h, Hivep2, Slc2a6, Arid5a, Nfkbia, RP24-560O24.2, Ehd1, Il1b, Ttc39c, Il1a, Nckap1, AC125149.3, Extl2, Cpe, Sgms1, Ntrk2, Thap6, Il6, Eeig2, Herc6, Tfec,
P2ry10b, Cited2, Lilrb4b, Ppp1r15a, Septin11, Map2, Uchl1, Prdm1, Cdkn1a, Nfkbib, Lcp2, Plk2, Nfkbie, Myc, Rab11fip1, Csrnp1, Kdm6b, Gbp7, F3, Ccrl2, Icosl, Orai2, Clu, Ccl7, Cdk6,
Plek, Gpr84, Dusp4, Gbp5, Ampd3, Phldb1, Mx2, Ifit3b, Marcksl1, Irf1, Klf10, Plagl1, Ifit3, Vim, Btg2, Ezr, Trim30c, Slc25a37, Peli1, Pcdh7, Frmd6, Rtp4, Txnrd1, Tubb2b, Acta2,
Gpc1, Nfkbiz, C5ar1, Igfbp3, Malt1, Sdc4, Pde4b, Plaur, Cd274, Spata13, Ripk2, Gvin4, Ifih1, Helz2, Zcchc2, Ifit1, Il15ra, Plau, Ahnak, Otud1, Dcbld2, Cemip2, Prss23, Sp140l2, Tuba1a,
Nfkb2, Lif, Zc3h12c, AI607873, Met, Gfap, Cd44, Nfkb1, Ccn1, Ccl4, Bcl2a1d, Klf6, Oasl1, Serpinb2, Tnfrsf8, Rgs16, Gem, Chka, Ifi203, Rsad2, Pcna, Armcx6, Ier3, Maff, S100a11,
Bambi, Sp140, Spred1, Slc7a2, Egfr, Bcl2l11, Plscr1, Tpm1, Trim25, Tnfaip3, Tnfsf9, Tagln, Mki67, Egr2, Tnfrsf1b, Cxcl1, Tpbg, Cd40, Gja1, Trim13, Tnfaip2, Rnd1, Pnp, Rasgef1b, Egr1,
Oasl2, Klhl25, Ccl5, Tnfsf15, Clec4e, Phlda1, Bcl6, Sqstm1, Il1rn, Sh3tc1, Parp14, Tasl2, Arl5c, Gch1, Igfbp2, Lox, Ifi205, Mapkapk2, Hivep3, Klf7, Gbp2, Rel, Slco2a1, Clcf1, Cflar

Down-regulated or lower (250):
Aar2, Abca1, Abca9, Abhd10, Adi1, Akirin1, Amdhd2, Ankrd12, Aph1c, Arfgef2, Arhgap12, Arhgap15, Arhgap19, Arid3a, Arl11, Arrdc3, Atf4, Atg12, Atp6v1a, Atp6v1c1, Avl9, B4galt1, B4galt7, BC017643, Bhlhe40,
Bhlhe41, Bnip3, Ccnf, Ccny, Cd28, Cd300a, Cd93, Cebpa, Cebpg, Cerk, Chst10, Ciart, Cipc, Clk4, Cln8, Colec12, Commd9, Crebrf, Creg1, Csf3r, Csnk1e, Ctla2b, Ctnnb1, Ctns, Ctsd,
Cxcr4, Cyth1, Dbp, Dgkz, Dmxl2, Dnmt3a, Dpp7, DUSP13, Dvl2, Eepd1, Egln1, Egln3, Epb41l2, Ero1a, F13a1, Fabp5, Fblim1, Fbxo32, Fbxw7, Flcn, Fnip2, Fzd8, Gab2, Gcnt2, Gde1,
Gla, Gm9821, Gna15, Gng2, Gnl3, Gnpda1, Got1, Gpat3, Gpr137b, Gpr146, Gpr157, Grb2, Gtf2h1, Gyg1, Hbp1, Hexa, Hilpda, Hk2, Hnrnpll, Hpse, Hs1bp3, Hyal1, Id2, Il21r, Impact,
Inpp5d, Ip6k1, Ipmk, Irs2, Jmy, Kdm3a, Klhl21, Klhl24, Lamp1, Lhfpl2, Ly9, Lyset, Lyst, Mafk, Map3k1, Mcoln1, Mfsd11, Mga, Mgst1, Mief1, Mreg, Mrgpre, Ms4a6c, Msrb1, Psap,
Mtmr3, Myo5a, N4bp2l1, Narf, Nasp, Natd1, Nbr1, Nceh1, Nek6, Neu1, Nfic, Nhlrc3, Nhsl3, Ninj1, Npc1, Npepps, Tec, Osm, P2rx4, P2rx7, Parvg, Pcyt1a, Peds1, Per1, Pfkfb3,
Pgam1, Phf23, Pip4p1, Pkdcc, Pla2g15, Plcxd2, Plekhm1, Plekhm2, Plpbp, Plxnc1, Pnpla7, Ppp1r3b, Ppp1r3c, Prmt2ip, Pwwp2b, Pygl, Rab7b, Ranbp10, Rap2a, Rasd2, Rcbtb2, Renbp, Ric1, Rilpl1, Rilpl2,
Rit1, Rragc, Rragd, Rttn, Rxra, S1pr2, Samd8, Scamp1, Sccpdh, Sec14l1, Sephs2, Sgpp1, Sik1, Slc16a6, Slc17a5, Slc25a44, Slc26a11, Slc30a1, Slc36a4, Slc38a12, Slc40a1, Slc43a2, Slc9a1, Slf2, Snx30,
Soat1, Socs6, Xdh, Spsb1, Srsf2, Tatdn2, Tbc1d10a, Tbc1d14, Tbc1d15, Tbc1d17, Tbc1d2, Tbc1d20, Tbc1d9, Tcp11l2, Tecpr1, Tent5c, Tex2, Ticam2, Tmem268, Tmem86a, Tmem87b, Tpra1, Trf, Trib3, Ubald1,
Ube2q1, Ubr7, Usp12, Usp28, Vav1, Vhl, Vps18, Vps26c, Vps39, Washc2, Wdr81, Wwp1, Xrcc1, Ypel2, Ypel3, Zbtb2, Zfand2a, Zfp251, Zfp28, Zfp292, Zfp326, Zfp503, Zfp652, Zfp729b, Zkscan14

Gene list: Tlr4 Ligand-Activated Jumonji H3K27 GSE89817 1
Study: GSE89817
